Gene list: CPC008 HT29 6H-dm163 brd-k06180729-10.0
Species: Homo sapiens
Database: Enrichr library LINCS L1000 Chem Pert
Set type: genes differentially expressed after treatment with a drug or compound
Resource: https://clue.io/

Up-regulated or higher (17):
- AOX1 (aldehyde oxidase 1)
- AP1M2 (adaptor related protein complex 1 subunit mu 2)
- AURKA (aurora kinase A)
- BMP2K (BMP2 inducible kinase)
- CDC14B (cell division cycle 14B)
- DNAJC4 (DnaJ heat shock protein family (Hsp40) member C4)
- DPYD (dihydropyrimidine dehydrogenase)
- ENPP1 (ectonucleotide pyrophosphatase/phosphodiesterase 1)
- ETHE1 (ETHE1 persulfide dioxygenase)
- HEBP1 (heme binding protein 1)
- HLF (HLF transcription factor, PAR bZIP family member)
- HLTF (helicase like transcription factor)
- IFNA2 (interferon alpha 2)
- IL6ST (interleukin 6 cytokine family signal transducer)
- PUM2 (pumilio RNA binding family member 2)
- ZNF783 (zinc finger protein 783)
- ZNHIT2 (zinc finger HIT-type containing 2)

Down-regulated or lower (22):
INF2, ARID4B, MARS1, SNHG20, HTR3A, DCAF11, HTR2C, TAX1BP1, PNLIPRP2, KDM3A, LOX, TM4SF1, BEX4, LIN7A, ZNF83, IL17RC, RTN3, XK, YIF1B, CALY, TCP10L, CAPN9
